# meticrane-7282

Organism: Homo sapiens
Source: Harmonizome dataset CMAP Signatures of Differentially Expressed Genes for Small Molecules
Set type: small molecule perturbation
Association: gene-small molecule associations by differential expression of gene following small molecule perturbation
Measurement: gene expression by microarray

Increased expression (100):
RNF6, RAB6A, ZNF234, TLE1, LSS, E2F4, C1orf21, MYOZ3, HNRNPA3P1, CNTNAP2, PRB3, DAGLA, GTF3C5, LPCAT3, TBXA2R, NCAPH2, ABCB9, TMT1A, OAS2, PDK4, SRD5A2, EXD3, AMBRA1, CREBBP, DENND2D,
EGFR, CLBA1, PIN4, MTRF1L, SIAH1, ZNF710, SLCO2A1, SLC7A8, ZHX3, DENND4A, ARL15, SCN1B, LRRK1, AKR1B10, LSM4, MPPE1, GLS2, SPTB, VARS1, UTY, CPNE7, F5, CDKAL1, ATAT1, SLC35F6,
MGAT2, RCHY1, ZNF44, CTNND2, SLC6A9, LOC100131532, HFE, RUNX1T1, SENP6, AMPD3, RAD51, WDR25, FASTKD4, MYL10, TSSK2, SIGLEC6, DENND2A, LILRB2, FLJ11292, SMO, PPP1R3C, SLC35G2, TAP2, CASP5, HDAC11,
TAF5L, LOC399491, SENP3, PKP3, CA9, GUCA2A, LRP1, DOK4, EDDM3B, POLL, CCNO, ARTN, PRB1, QTGAL, MARS1, SNAPC5, MAPRE3, PCDH12, TMEM63A, MIIP, PRKAR2A, BTF3P11, RABIF, APOL6, SFTPB

Decreased expression (99):
- CEMIP2 (cell migration inducing hyaluronidase 2)
- SMG1 (SMG1 nonsense mediated mRNA decay associated PI3K related kinase)
- EPHA4 (EPH receptor A4)
- STAR (steroidogenic acute regulatory protein)
- PHKG2 (phosphorylase kinase catalytic subunit gamma 2)
- DAZAP1 (DAZ associated protein 1)
- IRF6 (interferon regulatory factor 6)
- GMIP (GEM interacting protein)
- FGD1 (FYVE, RhoGEF and PH domain containing 1)
- GALNS (galactosamine (N-acetyl)-6-sulfatase)
- FOXC1 (forkhead box C1)
- TMEM132A (transmembrane protein 132A)
- OTUB2 (OTU deubiquitinase, ubiquitin aldehyde binding 2)
- KIRREL1 (kirre like nephrin family adhesion molecule 1)
- EVPL (envoplakin)
- KBTBD4 (kelch repeat and BTB domain containing 4)
- SLC2A10 (solute carrier family 2 member 10)
- FBXO2 (F-box protein 2)
- NT5DC3 (5'-nucleotidase domain containing 3)
- AHDC1 (AT-hook DNA binding motif containing 1)
- DEF6 (DEF6 guanine nucleotide exchange factor)
- KLK6 (kallikrein related peptidase 6)
- HLX (H2.0 like homeobox)
- PLAC1 (placenta associated 1)
- FANCF (FA complementation group F)
- CEP70 (centrosomal protein 70)
- PPP1R9A (protein phosphatase 1 regulatory subunit 9A)
- PLCB3 (phospholipase C beta 3)
- RHOB (ras homolog family member B)
- IFI6 (interferon alpha inducible protein 6)
- KRT4 (keratin 4)
- HSPB8 (heat shock protein family B (small) member 8)
- SLC17A5 (solute carrier family 17 member 5)
- PNRC1 (proline rich nuclear receptor coactivator 1)
- CYP17A1 (cytochrome P450 family 17 subfamily A member 1)
- GUSBP3 (GUSB pseudogene 3)
- BMERB1 (bMERB domain containing 1)
- GUF1 (GTP binding elongation factor GUF1)
- SETD1B (SET domain containing 1B, histone lysine methyltransferase)
- MYLK (myosin light chain kinase)
- B4GALT7 (beta-1,4-galactosyltransferase 7)
- CRYL1 (crystallin lambda 1)
- ZNF562 (zinc finger protein 562)
- SGTA (small glutamine rich tetratricopeptide repeat co-chaperone alpha)
- STBD1 (starch binding domain 1)
- HYMAI (hydatidiform mole associated and imprinted)
- MAPK12 (mitogen-activated protein kinase 12)
- PCSK7 (proprotein convertase subtilisin/kexin type 7)
- PORCN (porcupine O-acyltransferase)
- PALMD (palmdelphin)
- RAB11FIP1 (RAB11 family interacting protein 1)
- ASB13 (ankyrin repeat and SOCS box containing 13)
- METTL2B (methyltransferase 2B, tRNA N3-cytidine)
- KPTN (kaptin, actin binding protein)
- CRYBB2P1 (crystallin beta B2 pseudogene 1)
- SOX12 (SRY-box transcription factor 12)
- NMNAT2 (nicotinamide nucleotide adenylyltransferase 2)
- TOR4A (torsin family 4 member A)
- GLCE (glucuronic acid epimerase)
- SETD6 (SET domain containing 6, protein lysine methyltransferase)
- MAGEA6 (MAGE family member A6)
- THBS3 (thrombospondin 3)
- ST3GAL5 (ST3 beta-galactoside alpha-2,3-sialyltransferase 5)
- TSKU (tsukushi, small leucine rich proteoglycan)
- ZNF230 (zinc finger protein 230)
- TMEM156 (transmembrane protein 156)
- ZNF34 (zinc finger protein 34)
- CENPT (centromere protein T)
- C6orf47 (chromosome 6 open reading frame 47)
- COLGALT2 (collagen beta(1-O)galactosyltransferase 2)
- PCOLCE (procollagen C-endopeptidase enhancer)
- MFSD11 (major facilitator superfamily domain containing 11)
- ZNF273 (zinc finger protein 273)
- OTUD3 (OTU deubiquitinase 3)
- DLK1 (delta like non-canonical Notch ligand 1)
- FAM131B (family with sequence similarity 131 member B)
- CBX7 (chromobox 7)
- AMFR (autocrine motility factor receptor)
- NABP2 (nucleic acid binding protein 2)
- RPL13P5 (ribosomal protein L13 pseudogene 5)
- ENTPD5 (ectonucleoside triphosphate diphosphohydrolase 5)
- SLC25A10 (solute carrier family 25 member 10)
- USP27X (ubiquitin specific peptidase 27 X-linked)
- WDR91 (WD repeat domain 91)
- HSD3B2 (hydroxy-delta-5-steroid dehydrogenase, 3 beta- and steroid delta-isomerase 2)
- GPALPP1 (GPALPP motifs containing 1)
- SLC43A1 (solute carrier family 43 member 1)
- NOL6 (nucleolar protein 6)
- ELOVL4 (ELOVL fatty acid elongase 4)
- GAB2 (GRB2 associated binding protein 2)
- PIM2 (Pim-2 proto-oncogene, serine/threonine kinase)
- JUNB (JunB proto-oncogene, AP-1 transcription factor subunit)
- FSD1 (fibronectin type III and SPRY domain containing 1)
- DCAF13 (DDB1 and CUL4 associated factor 13)
- MEIS3P1 (Meis homeobox 3 pseudogene 1)
- CCDC47 (coiled-coil domain containing 47)
- TGIF2 (TGFB induced factor homeobox 2)
- TRIM66 (tripartite motif containing 66)
- RMND1 (required for meiotic nuclear division 1 homolog)
